# dicycloverine-4581

Organism: Homo sapiens
Source: Harmonizome dataset CMAP Signatures of Differentially Expressed Genes for Small Molecules
Set type: small molecule perturbation
Association: gene-small molecule associations by differential expression of gene following small molecule perturbation
Measurement: gene expression by microarray

Increased expression (99):
- AFF4 (ALF transcription elongation factor 4)
- AKAP11 (A-kinase anchoring protein 11)
- ARHGEF2 (Rho/Rac guanine nucleotide exchange factor 2)
- BCAS1 (brain enriched myelin associated protein 1)
- BIRC3 (baculoviral IAP repeat containing 3)
- BMP4 (bone morphogenetic protein 4)
- BTG2 (BTG anti-proliferation factor 2)
- CAMKMT (calmodulin-lysine N-methyltransferase)
- CANX (calnexin)
- CCDC85B (coiled-coil domain containing 85B)
- CCN1 (cellular communication network factor 1)
- CD1C (CD1c molecule)
- CD47 (CD47 molecule)
- CDKAL1 (CDKAL1 threonylcarbamoyladenosine tRNA methylthiotransferase)
- CGA (glycoprotein hormones, alpha polypeptide)
- CIZ1 (CDKN1A interacting zinc finger protein 1)
- CLCN4 (Cl-/H+ antiporter 4)
- CLCN6 (Cl-/H+ antiporter 6)
- CLDN1 (claudin 1)
- CLSPN (claspin)
- COBLL1 (cordon-bleu WH2 repeat protein like 1)
- CREM (cAMP responsive element modulator)
- CWF19L1 (CWF19 like cell cycle control factor 1)
- CXCL8 (C-X-C motif chemokine ligand 8)
- CXCR4 (C-X-C motif chemokine receptor 4)
- DDIT3 (DNA damage inducible transcript 3)
- DENND3 (DENN domain containing 3)
- DNAJB9 (DnaJ heat shock protein family (Hsp40) member B9)
- DNMT3A (DNA methyltransferase 3 alpha)
- DUSP5 (dual specificity phosphatase 5)
- EFEMP1 (EGF-like fibulin extracellular matrix protein 1)
- EFNB3 (ephrin B3)
- EFR3B (EFR3 homolog B)
- EGLN3 (egl-9 family hypoxia inducible factor 3)
- ERAP1 (endoplasmic reticulum aminopeptidase 1)
- FGL1 (fibrinogen like 1)
- FLT1 (fms related receptor tyrosine kinase 1)
- FOXG1 (forkhead box G1)
- FUT6 (fucosyltransferase 6)
- GABARAPL1 (GABA type A receptor associated protein like 1)
- GABRA2 (gamma-aminobutyric acid type A receptor subunit alpha2)
- GNAQ (G protein subunit alpha q)
- GPC3 (glypican 3)
- GREM1 (gremlin 1, DAN family BMP antagonist)
- HERPUD1 (homocysteine inducible ER protein with ubiquitin like domain 1)
- HSP90B1 (heat shock protein 90 beta family member 1)
- HTR7P1 (5-hydroxytryptamine receptor 7 pseudogene 1)
- HUWE1 (HECT, UBA and WWE domain containing E3 ubiquitin protein ligase 1)
- ICOSLG (inducible T cell costimulator ligand)
- IGHA1 (immunoglobulin heavy constant alpha 1)
- ING4 (inhibitor of growth family member 4)
- KCNS1 (potassium voltage-gated channel modifier subfamily S member 1)
- KRT6B (keratin 6B)
- LCOR (ligand dependent nuclear receptor corepressor)
- LRRC2 (leucine rich repeat containing 2)
- MAP2K3 (mitogen-activated protein kinase kinase 3)
- MAPK11 (mitogen-activated protein kinase 11)
- MAX (MYC associated transcriptional regulator X)
- MIA2 (MIA SH3 domain ER export factor 2)
- MTCL2 (microtubule crosslinking factor 2)
- MTHFR (methylenetetrahydrofolate reductase)
- NAV3 (neuron navigator 3)
- NFRKB (nuclear factor related to kappaB binding protein)
- NRG1 (neuregulin 1)
- PAOX (polyamine oxidase)
- PCDHB17P (protocadherin beta 17 pseudogene)
- PCK1 (phosphoenolpyruvate carboxykinase 1)
- PCSK6 (proprotein convertase subtilisin/kexin type 6)
- PDGFB (platelet derived growth factor subunit B)
- PHF14 (PHD finger protein 14)
- PHF20 (PHD finger protein 20)
- PIP5K1A (phosphatidylinositol-4-phosphate 5-kinase type 1 alpha)
- PMCHL1 (pro-melanin concentrating hormone like 1 (pseudogene))
- PPIAL4A (peptidylprolyl isomerase A like 4A)
- PQBP1 (polyglutamine binding protein 1)
- PTAFR (platelet activating factor receptor)
- PTGS2 (prostaglandin-endoperoxide synthase 2)
- PTPRH (protein tyrosine phosphatase receptor type H)
- RAB28 (RAB28, member RAS oncogene family)
- RPL13 (ribosomal protein L13)
- SAMD4A (sterile alpha motif domain containing 4A)
- SERPINE1 (serpin family E member 1)
- SLC17A5 (solute carrier family 17 member 5)
- SLC5A3 (solute carrier family 5 member 3)
- SNRK (SNF related kinase)
- SPRR1A (small proline rich protein 1A)
- SPTBN1 (spectrin beta, non-erythrocytic 1)
- SRRT (serrate, RNA effector molecule)
- TAS2R1 (taste 2 receptor member 1)
- TBC1D30 (TBC1 domain family member 30)
- TGFB2 (transforming growth factor beta 2)
- THBS1 (thrombospondin 1)
- TK2 (thymidine kinase 2)
- TMEM156 (transmembrane protein 156)
- TMEM212 (transmembrane protein 212)
- TNFAIP3 (TNF alpha induced protein 3)
- TSNAXIP1 (translin associated factor X interacting protein 1)
- USP18 (ubiquitin specific peptidase 18)
- VCAN (versican)

Decreased expression (96):
ABHD8, ACE, ADAM15, AGMAT, ARHGEF1, ARHGEF17, ARL15, ARMCX2, B3GALT4, BAHCC1, BNC1, BOLA1, BSPRY, C14orf93, C3, CCDC85C, CCDC9, CDT1, CEL, CHRDL1, CINP, CISH, CPEB1, DBR1, DCBLD2,
EDIL3, EEF2KMT, ELAVL3, ELSPBP1, EPPK1, ERN2, FBXL15, FLRT3, GAL3ST4, GLDC, GRTP1, H2AC13, H2AC18, H2BC14, HINFP, HOXA1, IL17RB, KCNN4, LHX6, LIME1, LMNB1, LSM14B, LYRM9, MAGEA6, MBL1P,
MBTPS2, MRPL52, MUTYH, NDP, NKX3-2, OVGP1, PAK3, PALMD, PCYT2, PEX26, PICK1, PLA2G7, PLEKHB1, PMCH, PRELID3A, PROX1, PRR15L, PTPRS, RAB25, RAB27B, RAC3, RAI2, RGS17, RRAGB, S100A3,
SERPIND1, SLC68A1, SMPDL3B, SNX15, SOBP, SPEG, STON1, SYTL2, TANC2, TENM4, TFAP4, TSC22D4, TSPAN1, TSPAN2, VGF, ZKSCAN4, ZNF205, ZNF253, ZNF574, ZNF671, ZSCAN31
